BRD-K04833372_GSK-1904529A_MCF7_24_h_1.11_um
Homo sapiens, Harmonizome dataset LINCS L1000 CMAP Signatures of Differentially Expressed Genes for Small Molecules

Set type: small molecule perturbation
Association: gene-small molecule associations by differential expression of gene following small molecule perturbation
Measurement: gene expression by L1000 assay

Increased expression (61):
1060P11.3 ABHD4 ACKR3 AKR1C3 ATP9A BNIP3L CAMK2N1 CBR3 CCNG2 CD99 CHST1 CTSF DAB2 ERBB3 FEZ1 FOXO4 FXYD3 GSTM3 H2AC6 H2BC5 H2BC8 HBP1 HLA-DQA1 IFITM1 ITPRID2
JUND KIZ LAMP2 LAMP5 MAN1A1 MARCKSL1 MINDY1 MMP7 MT1E MT1F MT1G MT1H MT1HL1 MT1M MT1X MX2 NEDD9 PCMTD2 PIK3IP1 PNRC1 QPCT QPRT RAB40B RALGDS RFX5
SAT1 SELENOP SKAP2 TFPI TGFBR3 TGIF1 TMT1A TRD TRDV3 TXNIP VCAM1

Decreased expression (36):
- CDC42 (cell division cycle 42)
- PITX1 (paired like homeodomain 1)
- TUBB6 (tubulin beta 6 class V)
- HTRA1 (HtrA serine peptidase 1)
- FABP5 (fatty acid binding protein 5)
- TREM1 (triggering receptor expressed on myeloid cells 1)
- PHLDA1 (pleckstrin homology like domain family A member 1)
- FCN1 (ficolin 1)
- ASNS (asparagine synthetase (glutamine-hydrolyzing))
- EREG (epiregulin)
- MCM10 (minichromosome maintenance 10 replication initiation factor)
- CCNE2 (cyclin E2)
- SLPI (secretory leukocyte peptidase inhibitor)
- SDC2 (syndecan 2)
- KRT14 (keratin 14)
- ACTG2 (actin gamma 2, smooth muscle)
- AGT (angiotensinogen)
- CDC6 (cell division cycle 6)
- CSTA (cystatin A)
- POLE2 (DNA polymerase epsilon 2, accessory subunit)
- P4HA2 (prolyl 4-hydroxylase subunit alpha 2)
- PAICS (phosphoribosylaminoimidazole carboxylase and phosphoribosylaminoimidazolesuccinocarboxamide synthase)
- AK1 (adenylate kinase 1)
- PCOLCE2 (procollagen C-endopeptidase enhancer 2)
- PCDH9 (protocadherin 9)
- GLIPR1 (GLI pathogenesis related 1)
- CDC25A (cell division cycle 25A)
- G0S2 (G0/G1 switch 2)
- S100A2 (S100 calcium binding protein A2)
- LTF (lactotransferrin)
- NEB (nebulin)
- CD52 (CD52 molecule)
- MXRA7 (matrix remodeling associated 7)
- MET (MET proto-oncogene, receptor tyrosine kinase)
- FABP7 (fatty acid binding protein 7)
- SERPINB2 (serpin family B member 2)
